Organism: Mus musculus
Source: Enrichr library Gene Perturbations from GEO
Set type: genes differentially expressed after knockdown, knockout, mutation or overexpression of the named gene
Resource: http://www.ncbi.nlm.nih.gov/geo/

Up-regulated or higher (269):
Ctxnd1 Cdcp3 Tmem181c-ps Gdf1 B230354O11Rik Kcnq1ot1 Mest Gm4983 D630038D15Rik Lrrc27 A130040G06RIK 2310067E19Rik Hps5 Wipf3 Man1a Akap6 Nat1 Gm3916 Trim8 Thbs1 Cpxm2 Gm14964 Tmem41a Flt3l Lsm11
Fras1 Gdpd3 Sult1c1 Ins1 Apela 6720475J19Rik Ntn4 Stard13 Clic6 GM19512 Tescl Myrf Trhde AI835735 1700120C14Rik B9d1 Rab3b Pccb Pip5k1b AA415437 Igfbp2 Cpa2 Zfp36 Rbp1 Gprc5b
Cck Gnmt Pon1 Ermap LOC624295 Cox8b Septin1 Dusp6 Sntb1 Gm5617 Atp13a4 Bpifa5 Ace Nradd Uhmk1 Sbspon Rdh5 Stum Cfap54 Pltp Hbb-b1 C230057M02Rik Calml4 Paip1 Tmem26
Spx Nudt6 Mtrr Mlf1 Akap12 Slc7a10 Sox30 AU019754 Renbp Plin2 Slc6a2 Brms1 Ap1s3 Ssh3 Alyref2 Tmem98 Acaa2 Cutal Adat3 Pla2g3 Pnma8b H3c10 BC030870 Ermardl1 Unc13c
Bdh2 Tyr Gsta2 Lrrc4b 1110059G02Rik Cep131 AA409587 Fads3 H2-T7 9330159M07Rik Slc6a20a Gsta1 Cnmd Slc6a7 Nod1 Fam13a Cox4i2 Rwdd4a Hmgcs2 Abhd14b Hoxb9 Tmem151a Fap Gfap Tmem181b-ps
Gtpbp6 Trub2 Met Rgr Gfpt2 C130036L24Rik Bmp4 4833413G10Rik Igsf11 Dynlrb2 Pcdhb8 Rnd3 Fgf2os Aass Pcdhb7 BC026585 Agtr1a Uty Krt1 Zfp764l1 Plbd1 Gm8096 Rasgrp3 Tmem181a Zfp704
D830036C21Rik Thg1l Nqo1 Pmp2 D9Wsu90e Sgk3 Sh3gl3 Gsr Rrh Gpc3 Nnat Them6 Mertk Klhdc8b Col8a2 Ap4m1 Alpk2 Grk1 Csf1r 2900097C17RIK Folh1 Chchd2l2 S100b Kcnj13 Lsm12
2610012C04Rik Cerox1 Mtrex Hyal1 Phyhip Nrgn Ermn Lrat Apol8 Btc Iqcm Krt8 Ins2 BB212172 Gpr143 Cfi Uggt2 5330439K02Rik Fxyd4 Slc6a13 Nxph4 Col8a1 S1pr4 Kcnu1 Stra6
Plin3 Abca1 Il18 Slc22a8 Slc1a6 Clec2l Card10 Cdk5rap1 BB114814 Pcdhb21 Spata33 AI429214 Smim45 Ulk3 Oca2 Slc26a7 Cltrn Trp53rkb C130081A10Rik Npy4r Rdh10 Spg21 Wfdc15a A930036K24Rik Pam
1700024P12Rik Dynlt1a D7Ertd316e Col4a4 Slc16a9 Gnb1 Nt5dc2 4933407O12Rik Gm9222 Edn2 Timp3 C1ql1 Snca Ebf4 Sostdc1 Mobp Slc1a1 Smpdl3a Bmp6 Col25a1 LOC100504614 Cfap126 C030026M15Rik Tspan10 Gm15666
Ctrc Krt18 Glra3 Mbp Eif2s3y Hba-a2 Fgf2 Thbs4 Sowaha Lat Igsf9 Fah 2010004M13Rik Smg1 Plp1 BC064078 Uaca Wfdc2 Xylt2

Down-regulated or lower (331):
Zfp52, Rhoj, Ube4bos1, Gpr135, BE949265, Akna, Lgals9, Trem3, Cryaa, Lyz2, Rgs5, Lce1h, C80258, Mip, Ip6k3, Apobec2, Adam21, Rhobtb1, 5730552O08Rik, Ndufs2, Baiap3, Rdm1, Zfp92, Lrrc74b, Gpx3,
Aknaos, 9430065F17Rik, Mutyh, Zfp429, Krabd5, Fabp5, Dubr, 1700091H14Rik, Gm10330, Cryba1, Ch25h, C230007H23Rik, Dusp5, Gm3893, Osbpl5, Bcdin3d, 6430514K02Rik, Npvf, Irf7, 9630002A11Rik, Vgf, Rnaset2a, Tmc8, Exoc3l4, Grifin,
Rmst, G730007D18Rik, Niban1, Tgtp1, Ect2, Penk, Gckr, BC065403, 4930442P19Rik, Nr4a1, Snx7, 1810010K12Rik, Hyal3, Heatr5a, Gbp10, A930033H14Rik, Gm3892, Mthfd2, 5330423I11Rik, Ankrd29, H2-T23, Egfbp2, Ifitm3, Amacr, AW112010,
Cpvl, Zic1, D930023I05Rik, Gm15085, Tcea3, Wfikkn2, Crybb3, Dnph1, Crygs, Igf2bp2, Opn1mw, AI605517, Dhrsx, Otop3, Plvap, Gpnmb, Col27a1, Rpl31, 6430500C12Rik, Rasl11a, Minar2, Gm11696, 3110005L21Rik, Ccdc51, Arrdc3,
Lim2, Cldn10, Lgals3bp, Hdc, Ecrg4, Gvin1, Gm19521, Hspb1, 1500015A07Rik, D2Ertd501e, Ifi27, Cfap96, Klhl41, Flad1, Gnat2, Optc, Egr1, Gm14290, Zfp874a, Ppcdc, C030014A21Rik, Mttp, Kcnab2, Cep83os, Crxos,
Stk25, Cckbr, Mtmr7, AA408213, Cryab, Vwa7, Rhox5, Ifrd2, AY512938, BC026513, Atp1a2, Csrp3, Samd11, Hspb3, Fbln1, Rarres2, Eps8l1, Fcer1g, C030014I23Rik, Fndc1, Xist, Tmem40, Gpr15lg, Glb1l3, Synm,
LOC552873, 8030445P17Rik, Pik3r4, L3hypdh, Igf1os, Khsrp, 4833428L15Rik, 2610028D06Rik, Scn2b, Zfp69, 1200016E24RIK, Vax2os, Aqp5, Ifi211, Snapc1, LOC100505027, Plac8, 2610507I01Rik, Zfp994, Fam219b, Fsd2, Rpe65, Wnt10a, Pgc, Dleu7,
Rtp4, Cacna1s, Cyb561, A230091C14Rik, Opn1sw, D3Ertd162e, Oas1a, 2810408I11Rik, Zfp696, Cryba2, Col9a2, Lyz1, Espn, Ifitm1, 4732496C06Rik, Ankle1, Mir1931, Rasl2-9, Vmn1r148, Apoa2, Rec8, Zfp940, Sh2d1b1, Slc26a4, Usp18,
Cd24a, Kcne2, Bfsp2, Fbxw22, Myo1a, Ifit1, Chrnb1, Arr3, Gm4792, Dzip1, Ltbp2, Klk1b9, Ly75, Btbd35f5, 1110008E08Rik, F5, Zc3h4, GM7659, 4933406J10Rik, 1700036A12Rik, Fam110a, 9230102K24Rik, Rbm20, Popdc2, Pou4f1,
C530005A16Rik, Ccdc61, Crybb1, D12Ertd673e, Gm10482, Sult1a1, Ppara, Rdh9, Ppm1n, 2310075K07Rik, Ifit1bl1, Tmlhe, Mboat2, Zfp985, Slc7a3, Lrrc49, Pde6c, Slc33a2, Adrb1, Slc29a4, Gbp3, Fbxw16, Pde6h, Dio3os, Myo7a,
Iah1, Gm2192, Gstm2, Cryba4, Crygb, Igtp, 9430027B09Rik, Dhrs2, Gm8267, 4930551O13Rik, Psg28, 4933427C19Rik, 5730419F03Rik, Crygd, Slfn2, Slx1b, Ccl21a, C430042M11Rik, Lcn2, A930041D05Rik, Ntmt1, Amy2a4, Igkv4-72, Mns1, Cd300lf,
Gm14632, 3010001F23Rik, Nupr1, Bnip5, C030034I22Rik, Xaf1, Chac1, 9330161A08RIK, S100a4, Ms4a15, Vill, Krt6b, Mcm8, Trpv2, F2r, B3galt6, Gm10409, Krtap3-2, Trim17, Cd207, Ino80b, Klk1b21, Hk2, AW011738, Maob,
AA407107, Bfsp1, 130004C03, Klf11, Zfp39, Fxyd6, 6430706D22Rik, Oasl2, Prss56, Speer4a2, Gm15234, Lce1i, Fmod, Itpripl2, Crhbp, Tac2, Tbxa2r, C3, Abhd14a, Ccn4, Arhgdib, Tmem18, Slc38a6, Sytl1, 2500002B13Rik,
Crybb2, Bcl2, Cldn23, Sntg2, Rps9, Guca1b

Gene list: Rpe65 KD mouse GSE3249 sample 1145
Study: GSE3249
